# CRCGN010_HEPG2_24H:I11

Organism: Homo sapiens
Source: Harmonizome dataset Carcinogenome Chemical Perturbation Carcinogenicity Signatures
Set type: small molecule perturbation
Association: gene-small molecule perturbation associations by differential expression of gene following small molecule perturbation
Measurement: gene expression by L1000 assay

acetohexamide 1.31 um perturbation at 24 h in HEPG2 (Carcinogenome)

Increased expression (30):
AMDHD2 CSK VGLL4 CXCL2 STIMATE STAP2 GPER1 NUDT9 TIMM22 CHN1 PPARG AGL RXYLT1 PRR15L DNAJC15 RFNG TGFBR2 SLC27A3 PGAM4 PSMB8 LPAR2 LSM2 FGGY PNKP ZHX2
GIN1 CEBPD CAND1 RLIG1 PRKCH

Decreased expression (34):
CCNB2 FBXL12 KDM3A GNAS OXA1L PEG10 CDC20 HMGCS1 IARS2 LDHD TLR4 PCNA ST6GALNAC2 CNDP2 HERPUD1 EIF5 SLC35F2 DERA UGDH VDAC1 PLEKHJ1 HACD3 CRELD2 PPOX CHIC2
DNTTIP2 NGRN FIS1 ITGB1BP1 NCSTN TAF4B SNX11 TFG LCT
